# MGS477 Human male age84y vast lat after 12wk exercise post 4h resistance training v pre training GSE28422

Organism: Homo sapiens
Source: Enrichr library SysMyo Muscle Gene Sets
Set type: genes differentially expressed in disease samples or models against controls
Resource: http://sys-myo.rhcloud.com/

Up-regulated or higher (187):
PLIN2, JMY, NADK, PANX1, SLMAP, SFMBT1, NRAP, FHIP1A, ZBTB2, SCN3B, KPNA1, OSBPL9, XIRP1, ST3GAL6, SRSF10, DUSP4, ZNF302, RRAS2, SEC61A1, AMD1, ABHD2, SCML1, CD160, RP13-270P17.3, LRRC2,
CNOT9, LONRF3, ATF3, TANGO2, OSBPL8, CTH, DNAJB5, GSDME, PPTC7, PPARGC1A, VEGFA, DUSP8, ING1, FAM110B, IRS2, ABRA, LRP12, TNFRSF12A, FILIP1, LRRC52, KLHL34, RNF115, ZNF385B, FSIP1, NFIL3,
RP11-727A23.5, HBEGF, LBP, RBM8B, NOP16, DNAJB9, NR4A3, IL1R1, COA7, ALPK3, LINC00624, RBM15, MAFF, CCN1, TMEM38B, SOCS7, TMEM108-AS1, FLRT2, RICTOR, SDC4, PDE4DIP, ABCA5, COQ10B, NKAPL, ENAH,
LRRC8B, AZIN1, ZNF274, DDIT3, FBXO34, FLNC, TP63, EIF4E, SLC35F5, ATOH8, SPAG9, KIAA1217, AGO2, PROSER1, ZNF280C, LARP4, ST6GALNAC3, USP28, ZBTB10, SLC1A1, SLC22A5, NAP1L5, VGLL2, RP13-270P17.2, CLCN5,
USP54, AAK1, ARID2, SORT1, DGKD, ARHGAP17, HSPA1B, SOCS6, PKIG, B3GNT5, RAD9B, EIF2AK3, ZNF79, HK2, MPPED2, USP2, GLUL, NFYA, MFGE8, PPFIA4, AKIRIN2, PLPP1, GANC, PEX13, RRAGC,
NRBF2, LRRFIP1, KCNQ4, PPP1R27, KLHL40, ZNF552, CEMIP2, ZSWIM6, CPEB4, NEXN, LARGE-AS1, HSPB8, ACTR3B, PIM1, ARID5A, SPEN, ASB5, MAFK, SLC66A1, ZRANB1, ARFGAP2, MEF2C-AS1, RRS1, NUFIP2, ARHGEF12,
PDE12, TGFB2, PPM1B, THOC6, DIAPH1, DYNLT3, MYC, WBP2, ARPP19, DUSP14, NR4A1, SORBS1, SLC9D1, RNMT, DYNLT1, BCL10, GABARAPL1, PRKAG2, DNAJA4, DCDC2, EGLN1, BCAR3, CSRNP2, ZBTB49, CRY1,
NFX1, DOK7, RP11-1114A5.4, ZBTB43, GPAT3, IFRD1, FNIP2, PPRC1, SLC25A33, KIAA0232, GAREM1, TNFSF10

Study: GSE28422
